BRD-K53417444_OTSSP167_HA1E_24_h_0.04_um
Homo sapiens, Harmonizome dataset LINCS L1000 CMAP Signatures of Differentially Expressed Genes for Small Molecules

Set type: small molecule perturbation
Association: gene-small molecule associations by differential expression of gene following small molecule perturbation
Measurement: gene expression by L1000 assay

Increased expression (107):
PCDH7, AKR1C3, CLU, ADIPOQ, OLFM1, ERBB4, CCR2, KCNJ2, NIBAN1, SPARCL1, GPM6A, EGR1, KANK1, TRBC1, METRN, IL13RA2, CES1, EGFL6, HSPB8, SERPING1, H1-2, CCND2, TMEM164, ATP2B1, PDE8B,
CPA3, TRIM36, FBLN1, TTC3, ANOS1, KDM5A, NR3C1, SELENOP, TCTN1, WT1, PLVAP, PON2, CXCL9, TMEM158, CD36, MAOA, 1060P11.3, GLUL, GBP1, ACKR3, H4C8, MAPKAPK3, TCFL5, TRAK2, WARS1,
NRCAM, ITK, ZBED2, SULT1A1, P2RY13, RESF1, ATP2C1, BAD, CDH1, HSD17B6, NR1H2, ZNF331, ADH1B, COL4A5, CD2, VAMP1, COPS7A, MPO, CRELD2, PTGS1, ENC1, IL6R, MXI1, MS4A3, FRY,
GCLC, SCD5, ALDH5A1, STC1, E2F2, CSTA, C3, RBP4, AKR1C1, RHOBTB3, CETN2, CFD, CXCL11, NR4A2, CD4, AKR1C2, TPSAB1, SLC1A3, ROBO1, CPD, SCPEP1, LAMP3, FCGR1BP, EIF5A, FYB1,
CXCL10, NTS, TXNL4B, PLAAT4, CHI3L1, FOSB, CAMK2N1

Decreased expression (58):
PFKP UCHL1 XBP1 DCK LBR LY6D CIT FHL2 CD24 KLK5 PKM TCF4 RPL39L LIMS1 CSRP1 HEATR1 RBPJ ACOT9 PFKFB3 MACF1 SRSF5 NUP62 IGFBP5 MBNL2 CDC20
NFATC4 SRSF1 ARPC5 G3BP1 EIF1AY GLS PTPRE ADGRG2 TXLNA TPM1 U2AF1 OPN3 RBBP4 KRT14 MGP EPHA3 PCNA PSMG1 JCHAIN BNIP3L SMAD7 IVNS1ABP UBE2C TP53 CCNB2
PXMP2 PROM1 NXN BNIP3 EBP ENO1 CXCL14 TYMS
